CPC017 SKB 24H-jak3 inhibitor ii-10.0
Homo sapiens, Enrichr library LINCS L1000 Chem Pert

Set type: genes differentially expressed after treatment with a drug or compound
Resource: https://clue.io/

Up-regulated or higher (88):
ABHD4 ADAP1 ADCK2 ADCYAP1 ARMC6 ATP13A1 ATP6V1E1 BBIP1 BMP8A BNC2 C1D CASKIN2 CASP1 CD86 CFLAR CLDND1 CLEC10A CNPPD1 COL4A1 COMT CYP1A2 DDB1 EGF ERBB3 ERC2
ERG28 FAM120A INVS IQGAP1 KDR LOXL1 LYST LZTS1 MROH9 MTF2 NOP14-AS1 NPEPL1 NQO2 PAPPA2 PKLR PLOD2 PLP1 PLS3 PLSCR2 PLXDC1 PLXNA1 PLXNB1 PODXL POLR3F POP5
PPP1R14B PPP2R5A PRX REEP4 RFX1 RNASEH2A RNF34 RPA1 RPL18 RPP38 RREB1 SERPINB13 SIGLEC8 SIKE1 SLC22A1 SLC29A1 SLC30A10 SLC35E2A SLC38A6 SLC38A7 SLC3A2 SNAPC3 SOD2 SOX11 SPICE1
SPINK2 SPPL2B SQLE SRC SRGN SRPK3 SSTR3 TBC1D31 TCP10L TMEM267 WNT7A WSB2 ZNF468

Down-regulated or lower (114):
- ABCG1 (ATP binding cassette subfamily G member 1)
- ACAT2 (acetyl-CoA acetyltransferase 2)
- ACOX1 (acyl-CoA oxidase 1)
- ADAM17 (ADAM metallopeptidase domain 17)
- ADCY2 (adenylate cyclase 2)
- ADM (adrenomedullin)
- AIMP2 (aminoacyl tRNA synthetase complex interacting multifunctional protein 2)
- ALDH7A1 (aldehyde dehydrogenase 7 family member A1)
- ALG12 (ALG12 alpha-1,6-mannosyltransferase)
- AMPH (amphiphysin)
- ANXA2P1 (annexin A2 pseudogene 1)
- APOE (apolipoprotein E)
- APOOL (apolipoprotein O like)
- ARHGEF17 (Rho guanine nucleotide exchange factor 17)
- ARRB2 (arrestin beta 2)
- ATF7IP (activating transcription factor 7 interacting protein)
- ATP9A (ATPase phospholipid transporting 9A)
- ATXN2L (ataxin 2 like)
- AUP1 (AUP1 lipid droplet regulating VLDL assembly factor)
- B9D2 (B9 domain containing 2)
- BAP1 (BRCA1 associated deubiquitinase 1)
- BCLAF1 (BCL2 associated transcription factor 1)
- BLVRA (biliverdin reductase A)
- BMP7 (bone morphogenetic protein 7)
- BRD3OS (BRD3 opposite strand)
- BTF3 (basic transcription factor 3)
- C6orf47 (chromosome 6 open reading frame 47)
- CA12 (carbonic anhydrase 12)
- CA4 (carbonic anhydrase 4)
- CACYBP (calcyclin binding protein)
- CALCRL (calcitonin receptor like receptor)
- CASP2 (caspase 2)
- CBFA2T2 (CBFA2/RUNX1 partner transcriptional co-repressor 2)
- CCDC15 (coiled-coil domain containing 15)
- CCHCR1 (coiled-coil alpha-helical rod protein 1)
- CCL18 (C-C motif chemokine ligand 18)
- CCND1 (cyclin D1)
- CCR9 (C-C motif chemokine receptor 9)
- CDC14B (cell division cycle 14B)
- CDH6 (cadherin 6)
- CEBPZ (CCAAT enhancer binding protein zeta)
- CFAP298 (cilia and flagella associated protein 298)
- CHRNG (cholinergic receptor nicotinic gamma subunit)
- CLCN7 (Cl-/H+ antiporter 7)
- COL1A1 (collagen type I alpha 1 chain)
- CORT (cortistatin)
- CSGALNACT2 (chondroitin sulfate N-acetylgalactosaminyltransferase 2)
- CTSS (cathepsin S)
- CTSZ (cathepsin Z)
- CTTN (cortactin)
- DBP (D-box binding PAR bZIP transcription factor)
- DCAF6 (DDB1 and CUL4 associated factor 6)
- DDX19A (DEAD-box helicase 19A)
- DGCR6L (DiGeorge syndrome critical region gene 6 like)
- DLEC1 (DLEC1 cilia and flagella associated protein)
- DRAM1 (DNA damage regulated autophagy modulator 1)
- DSG2 (desmoglein 2)
- DYNLL1 (dynein light chain LC8-type 1)
- DYRK2 (dual specificity tyrosine phosphorylation regulated kinase 2)
- EMSY (EMSY transcriptional repressor, BRCA2 interacting)
- EN2 (engrailed homeobox 2)
- ENPP1 (ectonucleotide pyrophosphatase/phosphodiesterase 1)
- EPS8 (EGFR pathway substrate 8, signaling adaptor)
- FBXO9 (F-box protein 9)
- FDFT1 (farnesyl-diphosphate farnesyltransferase 1)
- FMO2 (flavin containing dimethylaniline monoxygenase 2)
- FNBP1 (formin binding protein 1)
- FUT7 (fucosyltransferase 7)
- GABRG2 (gamma-aminobutyric acid type A receptor subunit gamma2)
- GAPDH (glyceraldehyde-3-phosphate dehydrogenase)
- GFAP (glial fibrillary acidic protein)
- GINS2 (GINS complex subunit 2)
- GNAS (GNAS complex locus)
- GRN (granulin precursor)
- H2BC8 (H2B clustered histone 8)
- HCG4 (HLA complex group 4)
- HDAC6 (histone deacetylase 6)
- HLA-DMA (major histocompatibility complex, class II, DM alpha)
- HMBS (hydroxymethylbilane synthase)
- HMGCR (3-hydroxy-3-methylglutaryl-CoA reductase)
- IFNA2 (interferon alpha 2)
- IKBKE (inhibitor of nuclear factor kappa B kinase subunit epsilon)
- ITGB3BP (integrin subunit beta 3 binding protein)
- KNG1 (kininogen 1)
- MAMLD1 (mastermind like domain containing 1)
- MAPKAPK5 (MAPK activated protein kinase 5)
- MTCL1 (microtubule crosslinking factor 1)
- NAXD (NAD(P)HX dehydratase)
- NPBWR2 (neuropeptides B and W receptor 2)
- NR2F6 (nuclear receptor subfamily 2 group F member 6)
- PIN1 (peptidylprolyl cis/trans isomerase, NIMA-interacting 1)
- PLK1 (polo like kinase 1)
- PMP22 (peripheral myelin protein 22)
- PNLIPRP2 (pancreatic lipase related protein 2 (gene/pseudogene))
- POLE2 (DNA polymerase epsilon 2, accessory subunit)
- PREPL (prolyl endopeptidase like)
- PRKAR1B (protein kinase cAMP-dependent type I regulatory subunit beta)
- RARB (retinoic acid receptor beta)
- RETREG2 (reticulophagy regulator family member 2)
- REX1BD (required for excision 1-B domain containing)
- RGS10 (regulator of G protein signaling 10)
- SLC5A6 (solute carrier family 5 member 6)
- SSBP2 (single stranded DNA binding protein 2)
- ST3GAL6 (ST3 beta-galactoside alpha-2,3-sialyltransferase 6)
- TMEM109 (transmembrane protein 109)
- ZNF10 (zinc finger protein 10)
- ZNF148 (zinc finger protein 148)
- ZNF783 (zinc finger protein 783)
- ZNHIT2 (zinc finger HIT-type containing 2)
- ZPBP (zona pellucida binding protein)
- ZSCAN12 (zinc finger and SCAN domain containing 12)
- ZSCAN16 (zinc finger and SCAN domain containing 16)
- ZYX (zyxin)
- ZZEF1 (zinc finger ZZ-type and EF-hand domain containing 1)
